Organism: Homo sapiens
Source: Enrichr library Sciplex Drug Perturbation Signatures 2025
Set type: genes differentially expressed after treatment with a drug or compound
Resource: https://jaspar.elixir.no/

Up-regulated or higher (498):
ABAT ABCC5 ACAP2 ACER2 ACP6 ADAM10 ADIPOR2 AEBP2 AFF1 AHNAK AK1 AKAP9 ALCAM ANK3 ANKRD17 ANXA2 ANXA4 AP2B1 APBB2 APPBP2 AQP3 AREG ARF4 ARFGEF1 ARFGEF2
ARHGAP12 ARHGAP24 ARHGAP5 ARHGEF3 ARL15 ARSD ASCC1 ASCC3 ASTN2 ATG14 ATOSA ATP5F1E ATP6AP1 ATP6V0B ATP6V0E1 ATRNL1 ATRX ATXN2 B2M B4GALT1 BAG1 BASP1 BAZ2B BCAS1 BCL2L1
BIRC6 BMPR2 BRAF BRWD1 BTN3A3 BZW2 CABLES1 CADM1 CALCR CALM1 CANX CAPN1 CAPN8 CAPNS1 CASZ1 CATSPERG CC2D1A CCDC170 CCDC32 CCNK CCNT1 CD9 CDC42BPA CDK19 CDPF1
CEMIP2 CERCAM CERS6 CHEK2 CHPF CLIP1 CLU CMBL COG5 COL4A5 CORO1B COX6C COX8A CPEB4 CREBRF CRIM1 CRK CST3 CTNNA1 CTNND1 CUX1 CXXC5 CYFIP2 DCAF5 DCAKD
DCDC2 DDAH1 DDB2 DENND4C DEPTOR DHX32 DIAPH1 DLGAP4 DNM1L DNMBP DNMT3A DOCK1 DRAM1 DSCAM DSPP DSTN DUSP16 EDEM2 EEIG1 EEIG2 EHMT1 EIF4G3 ELAPOR1 ELP2 ENPEP
ENSA EPS15 ERC1 ERC2 ERMP1 ERP44 ESYT2 EXD3 EZR FAM107B FAXDC2 FERMT2 FGF12 FIGN FKTN FLNA FOS FOSL2 FOXA1 FOXO1 FOXP1 FRAS1 FREM2 FRMD4A FRYL
FTH1 FUT8 FXYD3 GAPVD1 GATA3 GM2A GNA14 GNB1 GNPTAB GOLGA4 GOLGB1 GPC6 GPRC5A GREB1 GRID1 GRN GSK3B GSPT1 GTF2IRD1 H2AC6 H2BC5 H2BC8 H3C4 HADHA HDAC8
HIF1A HIP1 HIVEP3 HMGCR HMGCS1 HOMER1 HOMER2 HS6ST3 HSF1 IGFBP5 IL1RAPL2 IMMP2L INPP4B INTS6 IRS2 ITGB5 ITM2B ITPKC ITPRID2 ITSN2 JAK1 JMJD1C JTB KAT6B KCNK6
KDELR1 KDELR2 KDM4B KDM5B KDM6A KIAA0513 KIAA1217 KPNA4 KPNA6 KRT19 KRT8 LATS2 LCOR LDLR LGALS3 LIMK2 LITAF LMCD1 LMNA LPP LRBA LRP10 LRRFIP1 LYPD6B MACF1
MALRD1 MAML3 MAP3K2 MARCHF7 MAST4 MAVS MBD5 MBNL1 MCL1 MDGA2 MDM2 MED13L MEIS1 MGAT4A MIB1 MICU1 MIDEAS MIMS2 MKLN1 MLPH MRFAP1 MRPL13 MSI2 MYCBP2 MYH9
MYL12A MYO1E MYO5C MYO9A MYOF NAV2 NCOA7 NECTIN2 NEDD9 NEK8 NELL2 NFAT5 NFE2L2 NINJ1 NMD3 NOCT NPC1 NPEPPS NPNT NR3C1 NRG3 NUCB2 NUMB OBSL1 OGA
P4HA1 PALLD PAN3 PAPSS2 PARD3B PARP4 PARP8 PATJ PAWR PDE8A PDLIM5 PERP PGPEP1 PHLDA3 PJA2 PKN2 PKP4 PLEC PLEKHA6 PLIN3 PLOD2 PLXDC2 PNKD PNPLA8 POGZ
PPM1D PPP1R13B PPP2R5E PREX1 PRICKLE2 PRKAG2 PRKG1 PRR14L PRSS23 PRXL2A PSD3 PSMD6 PSME4 PTMS PTPRF PTPRG PTPRK PUM1 RAB10 RAB1A RAB22A RAB31 RAB3D RALGAPA1 RALY
RAPGEF2 RASSF8 RBL2 RBM47 RBMS1 RDX RERE REV3L RHOBTB3 RHPN2 RILPL1 RIN2 RIOK3 RMND5B RNF149 ROCK1 ROCK2 RORA RPL11 RPL12 RPL13A RPL15 RPL21 RPL30 RPL35A
RPL37 RPL37A RPL38 RPL7A RPLP0 RPLP2 RPS11 RPS12 RPS14 RPS15 RPS18 RPS27 RPS28 RPS29 RPS3 RPS4X RPS5 RRAS2 RSL24D1 RSU1 RTN3 S100A10 S100A11 SAMD12 SARS2
SCAMP1 SCARB1 SCFD2 SDC4 SDF4 SDK1 SECISBP2L SELENBP1 SEMA3C SEMA4B SERINC1 SESN1 SETX SGCG SH3BP5 SH3D19 SHANK2 SIAH2 SIDT1 SLC12A2 SLC16A6 SLC24A3 SLC25A25 SLC25A29 SLC26A2
SLC2A1 SLC37A1 SLC38A2 SLC39A6 SLC7A2 SNX13 SNX29 SOS2 SPAG9 SPG11 SPINT2 SPOPL SPTSSB SQLE SREBF2 SRGAP1 SSH2 STAG2 STARD10 STARD13 STC2 STK38 STX12 STXBP3 SUCO
SUGP2 SULF2 SUMF1 SUPT3H SYNJ2BP SYT1 SYTL2 TACSTD2 TAOK1 TBC1D14 TBC1D5 TCF12 TENM3 TFAP2C TFF1 TFF3 THADA THSD4 TIMP3 TMBIM4 TMBIM6 TMEM164 TOGARAM1 TPD52 TPM1
TPM4 TRAFD1 TRIO TRPC4AP TRPS1 TUBA1A TXNIP TXNRD1 UBE2D2 UBE2H UBE2R2 UBE3D UBL3 UBN2 UBR2 USP34 USP48 USP53 USP8 UTRN VCL VDAC2 VGLL4 VMP1 VPS13B
VPS13C VPS53 VPS72 WDR26 WEE1 WHRN WIPF1 WNK1 WWC3 WWP1 WWP2 XPR1 YLPM1 YME1L1 YWHAZ YY1 ZBTB10 ZBTB21 ZCCHC14 ZKSCAN1 ZMYM4 ZNF251 ZNF592

Down-regulated or lower (499):
CLSPN TRIM28 DTNA NUDCD3 OXR1 PI4KA HS3ST3A1 MROH1 POLA1 ADCY9 XPO6 NEMP1 SMC1A MYO5B PPP6R2 MECP2 GAPDH LRIF1 PBX3 CMC2 ENO1 GPBP1 TUBD1 PITPNC1 RBBP6
NOL11 RBPMS LLGL2 HSPD1 POU2F1 MACROD2 NUP210 H3-3B MTHFD1L WASL TTC19 CPA6 CEP128 TRIM25 CAPN7 EIF3I NUP210L CTSD ATP11C WDR33 COX4I1 PRKCE FNBP4 LGALS3BP RBFOX2
TSPAN14 U2SURP ADISSP YWHAB AKAP13 SAP30BP USP3 BCAS4 PPP6R3 HELZ KIF14 EIF4G1 TPD52L1 SFPQ FOXK2 ELOF1 MED27 DICER1 RPL18 BMP7 LRP1B IFI27 CCT3 TPST1 POTEF
RPTOR DHX9 DIAPH2 NUSAP1 SNRNP70 RBM25 UBE2E2 MADD PSMC3 RAD21 AXIN1 TNPO1 CYTH2 RRM1 PPM1G SPATA13 SMURF2 ANP32B WWOX KMT2A EVL FOXRED2 CDC27 USP9X ACTN1
STIP1 ERBIN CDT1 DCPH1 BAZ1B GCN1 VAPB CDC25C MLEC OAS3 ESR1 PPP2R5C HDGF TPI1 CFDP1 HIPK2 CSE1L SRRM1 BRCA1 KPNB1 RAB7A MYBL2 TPX2 CLN6 UBXN4
RAN HSPA5 TGFB2 RAP1A ACACA NEO1 COPS3 MDM4 PRR11 PGCKA1 SPTBN1 CBX5 LOC112694756 NOTCH2 BRIP1 BRI3BP EVPL ZNF804B PBX1 CYBA TRIM37 EMP2 KNL1 SLC16A7 STYX
PSPC1 PRPF40A SFSWAP XRCC2 INSR SET ZNF75D AGO2 CDCA2 KMT2E TK1 DDX42 UBTF TCF20 KDM2A ANKRD11 TTC17 RCOR1 TRIP11 FNDC3B ST8SIA4 SMARCA4 PHYKPL PARN RRM2
HSPB1 ADGRV1 IPO11 CENPP PMEPA1 GLG1 BLM PCDH7 STAT1 EIF2AK2 FANCA ETF1 TSLIG1 PCSK6 NSMCE2 NAV1 TIAM1 TCF7L2 PLXNA4 SKA3 RPS21 SDCCAG8 VKORC1L1 SETD3 KPNA3
STAU2 NCAPG2 ZFP36L1 DNMT1 TUG1 PTGES3 KIF11 DLGAP5 KRT18 GINS2 CLTC HACD3 RSRC1 DNAJC22 TBC1D1 RBM14-RBM4 CEP55 MASTL PRRC2C HECTD4 DDOST TBK1 CSTPP1 PRKRIP1 NUCKS1
NUDT19 PRC1 AARS1 DHDDS MRPS25 CKAP2 CLASP1 CKAP5 NUMA1 HMCN1 ISG15 TP53 GDI2 RBM39 RANBP17 SRGAP2 KYNU ATF5 PPP4R3B DLG5 POLK MED12L CHD8 KHDRBS1 H1-10
CDK5RAP2 RTN4RL1 DLGAP3 IPO9 MED13 SSR1 ADAR VARS1 NFIB TACC3 TET2 ARHGDIA JARID2 DYNC1LI2 MTHFD1 NCOA6 TATDN1 NUP160 FEZ2 RAD51B NRIP1 LARP4B WDHD1 NFATC2IP VAPA
SPC24 KIF13A MEF2A RRP1B SRBD1 ARHGAP11B RPS17 FANCD2 FMN1 SRP68 ATL3 NFATC2 NCKAP1 MYO19 EDF1 ARL3 PRPF40B MIS18BP1 SMYD3 FANCI CCDC57 PLEKHA7 CENPF HSPH1 TRA2A
ZFP64 YWHAE UBE2O PPP1R21 CRTC1 IFITM3 RBL1 PA2G4 LMNB1 PLCB1 BRCA2 NSD2 PRIM2 KNTC1 UNK GNAQ DNAJC2 PRKDC UTP14A MKI67 PBRM1 BRD4 LRCH3 GINS1 GTF3C1
CCDC91 SNX5 DNA2 CMSS1 PKMYT1 MLLT3 MCCC1 TUBB SEC11A SPOP HNRNPAB HNRNPUL1 ILF3 H2AZ1 RNF115 ADGRG6 SLC25A2 TPM3 MUSK NR2F2 RRP36 RPS6KA5 SLC4A10 MAZ SLC44A1
ALKBH5 SCUBE2 NOL10 RNGTT HSP90AB1 PPIA MPP7 HPRT1 LNPEP CSAD RPL6 VPS13D MSH2 SAE1 CAMKMT R3HDM1 CNOT2 CHLSN HMGB1 CSDE1 NPM1 SF3B2 ZNRF3 SLC38A1 LMAN2
XBP1 EIF2B3 ECT2 FAF1 FUS ZZZ3 SLC9A2 NT5DC1 WAPL NCAPD2 RNF24 GRB2 STRBP SKA2 SLC1A5 GPR137C LRPPRC EXT1 SMIM44 CPSF1 MTR EPHB4 H4C3 TRIM24 ATAD2
TANC2 TKT SPTAN1 PPM1L NT5C3A RBMX LARP1 CCDC14 MCM4 H2AX TMEM150C BUB1B CCNT2 P4HB HNRNPU SUCLG2 ADNP CENPN AP2M1 TTLL10 HELZ2 PSMA5 STIL CMTM4 LIN9
CMIP SYT12 DNAH14 CRYBG1 NEBL RAB40C NCKAP5 KIF20B TRIM33 MAST2 CENPE GPATCH8 GATAD2A MYBL1 NMT1 UVRAG CELSR2 GSE1 CEP350 SYNE2 NRCAM ANLN TRAM1 ZFC3H1 CLPTM1
TICRR CUL5 OSBPL2 TRIR PRKCI MACROD1 DGKH RNASE3 CHD6 PUS7 TOP2A PHTF2 TMPO MTMR4 PCSK7 PTBP1 SLC25A17 EYA3 POLE DYNLL2 NQO1 CDC14A GTF3C2 MZT2B NCOR1
ASPM EEF1A2 PUM2 PRPF3 GRHL2 HNRNPA1 SPATS2 RGS3 NT5C2 XPO5 AFG2A GGA3 BPTF ADCY1 PICALM MYH10 XRCC4 HSP90AA1 CCT2 USP32 PNPT1 CEP135 IGF1R XPO1

Gene set: MCF7 KW-2449 1ΜM 24H
